BRD-A37704979_SB-203580_HEPG2_24_h_1.11_um
Homo sapiens, Harmonizome dataset LINCS L1000 CMAP Signatures of Differentially Expressed Genes for Small Molecules

Set type: small molecule perturbation
Association: gene-small molecule associations by differential expression of gene following small molecule perturbation
Measurement: gene expression by L1000 assay

Increased expression (47):
- 1060P11.3
- SNAP25 (synaptosome associated protein 25)
- IER3 (immediate early response 3)
- GEM (GTP binding protein overexpressed in skeletal muscle)
- CD58 (CD58 molecule)
- TOMM34 (translocase of outer mitochondrial membrane 34)
- LAPTM4B (lysosomal protein transmembrane 4 beta)
- HOXB6 (homeobox B6)
- LAMB1 (laminin subunit beta 1)
- IL13RA2 (interleukin 13 receptor subunit alpha 2)
- ANGPT1 (angiopoietin 1)
- ELK3 (ETS transcription factor ELK3)
- PTPRN2 (protein tyrosine phosphatase receptor type N2)
- NDFIP1 (Nedd4 family interacting protein 1)
- MYOF (myoferlin)
- S100A6 (S100 calcium binding protein A6)
- KRT7 (keratin 7)
- EVI2A (ecotropic viral integration site 2A)
- BASP1 (brain abundant membrane attached signal protein 1)
- IGFBP7 (insulin like growth factor binding protein 7)
- DUSP6 (dual specificity phosphatase 6)
- KRT19 (keratin 19)
- TNFSF10 (TNF superfamily member 10)
- FHL2 (four and a half LIM domains 2)
- EPCAM (epithelial cell adhesion molecule)
- NPY (neuropeptide Y)
- SCG5 (secretogranin V)
- SLC35G2 (solute carrier family 35 member G2)
- EGR1 (early growth response 1)
- VNN1 (vanin 1)
- TUBB6 (tubulin beta 6 class V)
- ARHGAP29 (Rho GTPase activating protein 29)
- TCEAL9 (transcription elongation factor A like 9)
- FOSL1 (FOS like 1, AP-1 transcription factor subunit)
- TBX3 (T-box transcription factor 3)
- VIM (vimentin)
- CLEC2B (C-type lectin domain family 2 member B)
- PRKAR2B (protein kinase cAMP-dependent type II regulatory subunit beta)
- RGS5 (regulator of G protein signaling 5)
- SPINK2 (serine peptidase inhibitor Kazal type 2)
- HOPX (HOP homeobox)
- MAFF (MAF bZIP transcription factor F)
- LPAR1 (lysophosphatidic acid receptor 1)
- GJA1 (gap junction protein alpha 1)
- GLRX (glutaredoxin)
- SOX4 (SRY-box transcription factor 4)
- TM4SF1 (transmembrane 4 L six family member 1)

Decreased expression (24):
ABCB6, AK4, AZGP1, CCL5, CDK14, CEBPA, CES1, CLIC3, CYB5A, DEPTOR, DIPK1A, GLUL, HMGCS1, HMOX1, IGFBP2, IGHM, MAFB, MCM5, NOTCH3, PAPSS2, RAD51C, SCD, TLE1, ZMYM2
